# Triclosan_SNU-423

Organism: Homo sapiens
Source: Harmonizome dataset Tahoe Therapeutics Tahoe 100M Perturbation Atlas
Set type: drug perturbation
Association: gene-drug perturbation associations by differential expression of gene following drug perturbation
Measurement: gene expression by RNA-seq

Triclosan perturbation in SNU-423 cell line (Tahoe Therapeutics)

Increased expression (100):
KCNMA1 GBE1 HSP90B1 HSP90AB1 TRIO SPARC FRMPD4 EEF2 NAV2 PRELID2 IGFN1 MACF1 NAP1L1 HELZ NPM1 INTS6 PLIN2 GOLGA4 HSP90AA1 PABPC1 FNIP1 UBA6 HSPA5 SOD2 SMG1
FMNL2 OPTN HSPD1 RPS6 P4HB CANX FBXO32 MMP12 PDIA3 EPB41L2 RBPJ P4HA1 TTC3 TRA2A ASPH DST TIMP2 STAG2 HNRNPA1 CADM1 PCBP2 APLP2 ZNF292 RPL7A VEGFA
ENO1 SQSTM1 RND3 OGT EPS8 EEF1A1 SFPQ ABI3BP ERO1A SLC2A3 HMGA2 GLS2 PGM3 ZNF638 ITPR1 EPHA6 LUC7L3 CTNNA1 CDH13 HSPA9 HILPDA FAM13A ABTB2 KMT2E DUSP10
ANXA1 KDM2A EIF3A PDIA6 VPS41 SPTBN1 IRS2 GPBP1 HNRNPA2B1 RYBP BRD2 DCAF6 SIPA1L1 ZHX2 MXI1 DOCK5 PHF3 ATP6V1C1 PICALM CNNM2 C6orf62 NEDD4L GARS1 OGA YAP1

Decreased expression (100):
DCBLD2, VCL, GAPDH, FRMD4A, BICC1, GLIS3, VIM, AKAP12, NAMPT, COL6A3, SMAD3, HLA-B, HIF1A, PHLDB2, ITGB1, EXT1, MARCKS, IGFBP3, TMSB10, CD44, OSMR, RTN4, AHNAK, THBS1, ITGA3,
ANXA2, EGR1, ELL2, PALLD, CDCP1, LOC112694756, FTH1, SLC38A2, SCD, PALM2AKAP2, NAV1, NABP1, KLF6, IFIT3, RRBP1, BCAR3, MKI67, PAPPA, PDE10A, IQCJ-SCHIP1, TNNC1, EIF1, KLF7, VCAN, SLC38A1,
PGK1, LOXL2, PTPRK, SBF2, THBS2, RUNX2, SYNJ2, KPNB1, PLPP6, NHS, FN1, IFI6, IL1RAP, PITPNC1, MAP1B, ETS1, TPM4, ZMYND8, TFPI, RIGI, MICAL2, FRMD5, EHBP1, CREB5, ACTN1,
MT2A, TENT5A, DCBLD1, MAP4, NCOA7, ARL6IP1, TMEM41B, ATP2B1, ZNFX1, LRRFIP1, SH3RF2, FAM20C, CDK17, PRRC2B, RAI14, PTPN12, TGFBI, SMURF2, AFDN, DLG1, TXNRD1, ARPC2, TNS3, CLIP1, TANC2
